Organism: Homo sapiens
Source: Harmonizome dataset Tahoe Therapeutics Tahoe 100M Perturbation Atlas
Set type: drug perturbation
Association: gene-drug perturbation associations by differential expression of gene following drug perturbation
Measurement: gene expression by RNA-seq

Increased expression (100):
LMO7, PABPC1, INTS6, ARIH1, IL1RAPL1, SRRM2, DSPP, ZSWIM6, ITPRID2, MYO1E, CATSPERB, EZR, PDLIM5, MPRIP, RPL3, FBXO11, FRMD5, CTBP2, VEGFA, MYH9, SLCO1B3-SLCO1B7, HSP90AA1, AKAP13, RCOR1, EEF2,
POTEF, MYO5B, GPRC5A, FTH1, RPS18, OXSR1, ANXA2, VMP1, P4HA1, PTPRB, MACF1, NAB1, HERC4, P4HB, HNRNPC, EEF1A1, BRD2, RIMKLB, OGDH, DIAPH1, MYH14, UBAP2, CALB1, EIF4B, PSD3,
RHOA, MCU, USP53, NR4A1, GMDS, ERRFI1, RABGEF1, NABP1, GLS2, NRDC, KRT18, SPTAN1, ARHGAP21, HIVEP2, LRRC23, SLC6A20, TJP1, SLC38A2, ADIPOR2, CLIC5, RAB7A, CEACAM5, SVIL, ZCCHC7, PPP3CA,
PPP1R15A, SP100, NCOR2, PGM3, PIK3R3, ARF4, HSPA8, NPSR1, ANKRD13C, PEAK1, ZNF83, RPL21, PDIA6, FZR1, PPFIBP1, SEPTIN9, ABTB2, FNIP1, FOXO3, FLNB, KIAA1671, INO80, RAPGEF2, EIF4G1, WAC

Decreased expression (100):
- RPLP1 (ribosomal protein lateral stalk subunit P1)
- HSPA5 (heat shock protein family A (Hsp70) member 5)
- MDM2 (MDM2 proto-oncogene)
- GAPDH (glyceraldehyde-3-phosphate dehydrogenase)
- TPT1 (tumor protein, translationally-controlled 1)
- EPS8 (EGFR pathway substrate 8, signaling adaptor)
- TXNRD1 (thioredoxin reductase 1)
- RPLP0 (ribosomal protein lateral stalk subunit P0)
- PTPRR (protein tyrosine phosphatase receptor type R)
- TMSB10 (thymosin beta 10)
- RPS8 (ribosomal protein S8)
- RPS24 (ribosomal protein S24)
- RPL13A (ribosomal protein L13a)
- RPL34 (ribosomal protein L34)
- PLAC8 (placenta associated 8)
- RPL4 (ribosomal protein L4)
- PDE4D (phosphodiesterase 4D)
- HSP90B1 (heat shock protein 90 beta family member 1)
- RPL35A (ribosomal protein L35a)
- KCNK1 (potassium two pore domain channel subfamily K member 1)
- ERO1A (endoplasmic reticulum oxidoreductase 1 alpha)
- RPL27A (ribosomal protein L27a)
- PCDHB16 (protocadherin beta 16)
- RPS21 (ribosomal protein S21)
- RPLP2 (ribosomal protein lateral stalk subunit P2)
- PKP2 (plakophilin 2)
- PRSS3 (serine protease 3)
- PRELID2 (PRELI domain containing 2)
- RPS19 (ribosomal protein S19)
- TBL1XR1 (TBL1X/Y related 1)
- RPL23 (ribosomal protein L23)
- SHROOM3 (shroom family member 3)
- TAX1BP1 (Tax1 binding protein 1)
- SLCO1B3 (solute carrier organic anion transporter family member 1B3)
- BTBD9 (BTB domain containing 9)
- ACTG1 (actin gamma 1)
- UGT1A6 (UDP glucuronosyltransferase family 1 member A6)
- WARS1 (tryptophanyl-tRNA synthetase 1)
- RPL12 (ribosomal protein L12)
- FOXO1 (forkhead box O1)
- TSPAN8 (tetraspanin 8)
- STAT1 (signal transducer and activator of transcription 1)
- MON2 (MON2 regulator of endosome-to-Golgi trafficking)
- FOXP1 (forkhead box P1)
- PTPN13 (protein tyrosine phosphatase non-receptor type 13)
- RPL9 (ribosomal protein L9)
- RPS27A (ribosomal protein S27a)
- NDRG1 (N-myc downstream regulated 1)
- AGR2 (anterior gradient 2, protein disulphide isomerase family member)
- IER3 (immediate early response 3)
- RFX3 (regulatory factor X3)
- PTPRG (protein tyrosine phosphatase receptor type G)
- ABHD17C (abhydrolase domain containing 17C, depalmitoylase)
- ZNF292 (zinc finger protein 292)
- RPL30 (ribosomal protein L30)
- PTMA (prothymosin alpha)
- CXADR (CXADR cell adhesion molecule)
- TNFRSF10B (TNF receptor superfamily member 10b)
- KLF5 (KLF transcription factor 5)
- SMYD3 (SET and MYND domain containing 3)
- RPS16 (ribosomal protein S16)
- TAF1D (TATA-box binding protein associated factor, RNA polymerase I subunit D)
- IARS1 (isoleucyl-tRNA synthetase 1)
- PARP14 (poly(ADP-ribose) polymerase family member 14)
- HSPD1 (heat shock protein family D (Hsp60) member 1)
- PGK1 (phosphoglycerate kinase 1)
- SH3RF2 (SH3 domain containing ring finger 2)
- RPL38 (ribosomal protein L38)
- SEMA4B (semaphorin 4B)
- RPS29 (ribosomal protein S29)
- RNF213 (ring finger protein 213)
- TMTC2 (transmembrane O-mannosyltransferase targeting cadherins 2)
- ETV6 (ETS variant transcription factor 6)
- RRBP1 (ribosome binding protein 1)
- SLC38A1 (solute carrier family 38 member 1)
- NCOA7 (nuclear receptor coactivator 7)
- RPS20 (ribosomal protein S20)
- GARS1 (glycyl-tRNA synthetase 1)
- TAS2R14 (taste 2 receptor member 14)
- CLINT1 (clathrin interactor 1)
- MAP3K2 (mitogen-activated protein kinase kinase kinase 2)
- PPARG (peroxisome proliferator activated receptor gamma)
- RPL32 (ribosomal protein L32)
- TRIM56 (tripartite motif containing 56)
- PRAG1 (PEAK1 related, kinase-activating pseudokinase 1)
- XRN1 (5'-3' exoribonuclease 1)
- PAG1 (phosphoprotein membrane anchor with glycosphingolipid microdomains 1)
- MAN2A1 (mannosidase alpha class 2A member 1)
- BACE2 (beta-secretase 2)
- RPL17-C18orf32 (RPL17-C18orf32 readthrough)
- TMEM45B (transmembrane protein 45B)
- VDAC1 (voltage dependent anion channel 1)
- YBX3 (Y-box binding protein 3)
- COPB2 (coat protein complex I subunit beta 2)
- RHPN2 (rhophilin Rho GTPase binding protein 2)
- CCPG1 (cell cycle progression 1)
- SLC35A3 (solute carrier family 35 member A3)
- HMGB1 (high mobility group box 1)
- AP3B1 (adaptor related protein complex 3 subunit beta 1)
- GDF15 (growth differentiation factor 15)

Set: Methyl aminolevulinate (hydrochloride)_LoVo
Methyl aminolevulinate (hydrochloride) perturbation in LoVo cell line (Tahoe Therapeutics)
